# CPC006 NCIH1836 6H-curcubitacin i-10.0

Organism: Homo sapiens
Source: Enrichr library LINCS L1000 Chem Pert
Set type: genes differentially expressed after treatment with a drug or compound
Resource: https://clue.io/

Up-regulated or higher (97):
ACTN2 ADAM20 ADH5 APBA1 APOC4 APOE ARFIP2 ARID5B ARIH1 ASB4 ASGR2 ASRGL1 ATXN7L1 BCL7C BMP10 BRCA2 C1orf116 C2CD5 C5 CA14 CACNG4 CACNG5 CALM1 CASKIN2 CCL25
CCND2 CEP290 CEP76 CGGBP1 CHRNA9 CIB2 CLDN7 CMPK1 COL8A2 COMT COPZ2 CPNE3 CPS1-IT1 CRYGA CRYGB CRYGC CTRL CYLD CYP2W1 DBH DCAF10 DGCR11 DMWD DNAAF2 DPF2
DPYSL3 DSE DVL3 DYRK2 DYSF EI24 EIF4A1 ELF5 EPOR ERG28 ESR1 FAM120A FAM174C FAM234B GABRA4 GGTLC2 GK2 GLP2R GNRHR GYPA GZMK HNF4G HOMER2 HSPA1A IL13RA1
JADE2 JPT2 KLHL21 LIPA ODR4 P4HA2 PAXBP1 PLCE1 PPARG PPP1CC PTK2B RBM6 REG1CP SLC14A2 SNHG20 SYK TAF1A TCERG1 TMEM267 UBQLN2 VAPB ZMIZ1

Down-regulated or lower (96):
- ABCA6 (ATP binding cassette subfamily A member 6)
- ABCC6 (ATP binding cassette subfamily C member 6)
- ABCC8 (ATP binding cassette subfamily C member 8)
- ACAA2 (acetyl-CoA acyltransferase 2)
- ACLY (ATP citrate lyase)
- ADAR (adenosine deaminase RNA specific)
- ADRB3 (adrenoceptor beta 3)
- ALDH1A2 (aldehyde dehydrogenase 1 family member A2)
- ALOX5 (arachidonate 5-lipoxygenase)
- ALOX5AP (arachidonate 5-lipoxygenase activating protein)
- APMAP (adipocyte plasma membrane associated protein)
- ARHGEF6 (Rac/Cdc42 guanine nucleotide exchange factor 6)
- ASAP3 (ArfGAP with SH3 domain, ankyrin repeat and PH domain 3)
- ATP2B1 (ATPase plasma membrane Ca2+ transporting 1)
- ATP6V0E1 (ATPase H+ transporting V0 subunit e1)
- ATRAID (all-trans retinoic acid induced differentiation factor)
- BAG3 (BAG cochaperone 3)
- BMP3 (bone morphogenetic protein 3)
- BZW1 (basic leucine zipper and W2 domains 1)
- CASQ2 (calsequestrin 2)
- CBR1 (carbonyl reductase 1)
- CCL19 (C-C motif chemokine ligand 19)
- CCNB1 (cyclin B1)
- CD63 (CD63 molecule)
- CDC14B (cell division cycle 14B)
- COL18A1 (collagen type XVIII alpha 1 chain)
- COPZ1 (coat protein complex I subunit zeta 1)
- COX5A (cytochrome c oxidase subunit 5A)
- CSAD (cysteine sulfinic acid decarboxylase)
- DLEC1 (DLEC1 cilia and flagella associated protein)
- DTNA (dystrobrevin alpha)
- ECPAS (Ecm29 proteasome adaptor and scaffold)
- EHMT1 (euchromatic histone lysine methyltransferase 1)
- EVL (Enah/Vasp-like)
- FRMPD4 (FERM and PDZ domain containing 4)
- GABRA6 (gamma-aminobutyric acid type A receptor subunit alpha6)
- GALR1 (galanin receptor 1)
- GAPDH (glyceraldehyde-3-phosphate dehydrogenase)
- GPR88 (G protein-coupled receptor 88)
- H2BC12 (H2B clustered histone 12)
- HAVCR1 (hepatitis A virus cellular receptor 1)
- HBS1L (HBS1 like translational GTPase)
- HLA-DRA (major histocompatibility complex, class II, DR alpha)
- HTR2C (5-hydroxytryptamine receptor 2C)
- HTR3A (5-hydroxytryptamine receptor 3A)
- HUNK (hormonally up-regulated Neu-associated kinase)
- IGF1R (insulin like growth factor 1 receptor)
- IGFBP1 (insulin like growth factor binding protein 1)
- IGHM (immunoglobulin heavy constant mu)
- IL12A (interleukin 12A)
- IMPG1 (interphotoreceptor matrix proteoglycan 1)
- IQCH (IQ motif containing H)
- ISG20L2 (interferon stimulated exonuclease gene 20 like 2)
- ITGA2B (integrin subunit alpha 2b)
- KIAA0319L (KIAA0319 like)
- LOC145678
- MAP2K2 (mitogen-activated protein kinase kinase 2)
- MAP4K5 (mitogen-activated protein kinase kinase kinase kinase 5)
- MEIS3P1 (Meis homeobox 3 pseudogene 1)
- MTCL1 (microtubule crosslinking factor 1)
- MTMR7 (myotubularin related protein 7)
- NCR3 (natural cytotoxicity triggering receptor 3)
- NEU2 (neuraminidase 2)
- NEUROD6 (neuronal differentiation 6)
- NPAS2 (neuronal PAS domain protein 2)
- NPR2 (natriuretic peptide receptor 2)
- NR3C1 (nuclear receptor subfamily 3 group C member 1)
- NRF1 (nuclear respiratory factor 1)
- NRG1 (neuregulin 1)
- NTRK2 (neurotrophic receptor tyrosine kinase 2)
- PCMT1 (protein-L-isoaspartate (D-aspartate) O-methyltransferase)
- PNOC (prepronociceptin)
- POU3F2 (POU class 3 homeobox 2)
- POU4F3 (POU class 4 homeobox 3)
- PPID (peptidylprolyl isomerase D)
- PPP1R9A (protein phosphatase 1 regulatory subunit 9A)
- PRAMEF11 (PRAME family member 11)
- PRDM5 (PR/SET domain 5)
- PRDM9 (PR/SET domain 9)
- PROM1 (prominin 1)
- PTPN13 (protein tyrosine phosphatase non-receptor type 13)
- PTPRC (protein tyrosine phosphatase receptor type C)
- RAB3GAP2 (RAB3 GTPase activating non-catalytic protein subunit 2)
- RNF19A (ring finger protein 19A, RBR E3 ubiquitin protein ligase)
- RPS16 (ribosomal protein S16)
- RTN3 (reticulon 3)
- SLC35F2 (solute carrier family 35 member F2)
- TBX10 (T-box transcription factor 10)
- TGM2 (transglutaminase 2)
- TMEM156 (transmembrane protein 156)
- TMEM230 (transmembrane protein 230)
- TRIM2 (tripartite motif containing 2)
- WASHC3 (WASH complex subunit 3)
- XRCC4 (X-ray repair cross complementing 4)
- ZBTB24 (zinc finger and BTB domain containing 24)
- ZFAND5 (zinc finger AN1-type containing 5)
